Set: LJP008 A375 24H-NPK76-II-72-1-1.11
Species: Homo sapiens
Database: Enrichr library LINCS L1000 Chem Pert
Set type: genes differentially expressed after treatment with a drug or compound
Resource: https://clue.io/

Up-regulated or higher (24):
AKR1C1, AKR1C2, AKR1C3, CASP10, CAV1, CAV2, CCL2, CEACAM6, CFD, CNOT4, DKK1, GPRC5A, ID2, ITGB4, KRT81, MALL, MET, NQO1, PI3, PPIC, RETREG1, SLC39A8, TGFBR2, TPD52L1

Down-regulated or lower (20):
- GLUL (glutamate-ammonia ligase)
- TNFRSF21 (TNF receptor superfamily member 21)
- ZIC1 (Zic family zinc finger 1)
- CCL5 (C-C motif chemokine ligand 5)
- WT1 (WT1 transcription factor)
- FKBP11 (FKBP prolyl isomerase 11)
- HSP90B1 (heat shock protein 90 beta family member 1)
- HEATR1 (HEAT repeat containing 1)
- IGL (immunoglobulin lambda locus)
- EPHA3 (EPH receptor A3)
- ENOSF1 (enolase superfamily member 1)
- NOTCH2 (notch receptor 2)
- TUBB2A (tubulin beta 2A class IIa)
- DCXR (dicarbonyl and L-xylulose reductase)
- BPHL (biphenyl hydrolase like)
- BACE2 (beta-secretase 2)
- HLA-DRA (major histocompatibility complex, class II, DR alpha)
- IGFBP2 (insulin like growth factor binding protein 2)
- MICAL2 (microtubule associated monooxygenase, calponin and LIM domain containing 2)
- ATP2B4 (ATPase plasma membrane Ca2+ transporting 4)
